TUL XX087
Homo sapiens, Enrichr library LINCS L1000 Chem Pert Consensus Sigs

Set type: genes differentially expressed after treatment with a drug or compound
Resource: https://maayanlab.cloud/sigcom-lincs/#/Download

Up-regulated or higher (246):
ABHD11 ACTC1 ADRM1 ADSL AKR7A2 AKR7A3 ALCAM AMDHD2 AMIGO2 ANXA3 AP1S1 APRT ARPC4 ASL ATP5F1D ATP5ME AURKAIP1 AUTS2 BABAM1 BANF1 BCL2L1 BID BIK BUD23 C7
CCDC85B CDC25A CDC42 CFD CHAC1 CHIC2 CKM CLDN5 CLU COA3 COASY COLEC11 COMMD4 COQ4 COXFA4 CST3 CYC1 CYP4B1 DCTPP1 DCXR DES DGKZ DHCR24 DHCR7 DPYSL3
DRAP1 ECHS1 ECI1 EFNB2 EHBP1L1 EIF4EBP1 EIF5A EMP2 ENC1 EXOSC4 F3 FABP5 FASN FDXR FIS1 FLNC FPGS FST GAL GCAT GLRX2 GNG11 GOT2 GPM6A GPS1
GRWD1 GSTM3 GTPBP8 GUK1 HIRA HMBS HOMER1 HSD17B10 HSPBP1 IFRD2 IGFBP2 IL7R IRX5 ISOC2 KCNJ16 KLK11 KLK5 KRT18 KRT19 LAMP5 LCN2 LPCAT1 LPL LRRC47 LTBP3
MACROD1 MARCKSL1 MCAT MCM7 MDH2 MDK MEIS2 MEPCE METRN MLST8 MPG MRM3 MRPL11 MRPL12 MRPL20 MRPL23 MRPL28 MRPL4 MRPL58 MRPS12 MRPS16 MRPS18A MRPS2 MRPS34 MRPS7
MRTO4 MSLN MT1E MT1F MT1X MTG1 MUC5AC MXRA7 MYBPC2 NAA10 NBEA NCAM1 NDUFA3 NDUFAB1 NDUFB2 NDUFB7 NDUFC1 NDUFS8 NEBL NES NHP2 NID2 NLE1 NME4 NMU
NNAT NOP14 NOSIP NR2F6 NT5DC2 NTHL1 NUDT15 NUP85 NUTF2 NXN OPHN1 PAPSS2 PDAP1 PDE4D PDLIM3 PEBP1 PEG3 PEX10 PFAS PGC PGLS PITPNC1 PLA2G2A POLD1 POLD2
POLR2I POLR2J POLR2J2 POLR2L POLR3K POP7 POR PPP1CA PPP1R14B PPP2R3B PRDX2 PRMT1 PTPRCAP RALY RASIP1 RBP1 REX1BD RFC2 RFC5 RHOBTB1 RPL26L1 RUVBL2 S100P SAC3D1 SCAND1
SCG5 SFRP1 SLC25A14 SLC27A5 SLC2A4RG SLC38A1 SLC39A4 SLN SMAD1 SNRNP25 SRM STUB1 TAGLN TARBP2 TAX1BP3 TBL1X TCEAL4 TCF4 TGFB1I1 THBS4 TIMM10 TIMM8B TMEM160 TNNC2 TNNI1
TNNI2 TNNT1 TRAP1 TRAPPC2L TRAPPC4 TRIM28 TSPAN13 TSPAN4 TSPAN5 TSR3 TUFM UBE2S USP13 VPS51 YPEL1 ZFPM2 ZGPAT ZNF544 ZNF593 ZNF652 ZNHIT1

Down-regulated or lower (244):
TRIM22, UBE2A, TXN, ARL6IP5, CREG1, IFIH1, CCL4, IVNS1ABP, IFIT1, LCP2, TIPARP, CYP26B1, SERPINI1, PTPRC, ACKR3, PDS5A, CLTC, DAPK1, ANXA5, CASP1, SLC20A1, OLFML2A, EVI2A, FNDC3B, CAPRIN1,
KAT2B, GBP1, SERP1, DNAJA1, MERTK, CCNL1, IFI27, USP25, CHST15, KRT14, TNFSF10, SAT1, LAMP2, HOXB6, PPBP, YWHAZ, RANBP2, LIMA1, PLCE1, KTN1, ATP6V1A, PAPSS1, TRAM1, AKR1C1, UBE2L6,
S100A8, ZNF638, NMI, PFKP, MX1, GRB7, SPAG1, CAPN2, ITGA6, MGLL, ME2, NRN1, SMARCA2, TSPAN7, DMXL2, CDK2, HOXB2, GBP2, HSP90AA1, LRRC31, COL15A1, OAS3, CFTR, PRAME, CRISP3,
PPP2R5A, ATP6V1B2, PSMD10, OAS1, ANPEP, EIF4G3, COL5A2, SCPEP1, MARCKS, ENPP4, ITPRID2, ACTR2, PTPN12, FNBP1, UBR5, NCK1, PDGFD, CEACAM6, CDC50A, TPP1, SASH1, TSC22D3, ZFAND5, UPF3B, SPINK1,
LASP1, CASP7, JCHAIN, RALB, YWHAH, ADM, TMEM131, ITGB2, SDCBP, ELF1, PELI1, CP, UGT2B17, RAB1A, DDX3X, CXCL10, STK26, CD36, TLR4, HLA-DRA, PLXNC1, FZD5, POSTN, HSPA6, EMC2,
AHR, PLSCR1, SERPINA1, LMO2, MCOLN1, ASPH, IFI44L, NCOA2, GAS7, GLRX, AHNAK, APLP2, PLS1, GNAQ, AHNAK2, CDK14, MBNL1, XBP1, TARBP1, PLOD2, COL11A1, C5AR1, SATB2, AKR1B10, SEL1L,
CEACAM7, GDF15, ASAH1, ADAM28, SERPINB9, EGR3, PLEKHB1, NCF2, NNT, OAS2, IFI16, HTATIP2, DST, RSAD2, WNK1, CTSS, SELENOP, AKR1C3, EGR2, SEC14L1, CLIP1, DDX60, DAAM2, RAPGEF2, ITGB1,
OGT, EIF4A2, S100A7, ALDH1A1, CYP1B1, RANBP9, STXBP6, NT5E, KRT6A, UGT2A3, SELL, MAFB, PTP4A1, DNAJC6, SENP6, PTGER4, MFAP5, SERINC1, DNAJB4, STAT1, STX7, SESN1, ADCY7, CDH1, LCP1,
IFI44, HACD2, CD69, CLDND1, VAMP7, LMBRD1, XPO7, TMBIM1, DMXL1, HLA-B, ZNF395, CA2, PLSCR4, HUWE1, DPYD, CALCOCO2, CANX, ZC3H11A, CDKN1A, CEACAM1, HECA, GJB1, PCM1, VPS13C, WIPF1,
KIF13B, ZNF451, KLF4, OXR1, LYST, CLIC4, CD53, SLC22A5, UBE3C, TTC3, MSX1, CD164, CCPG1, EMP1, ANXA1, CLCA4, NEK9, HOXB7, ADAM10
